Set: AT7519_HepG2/C3A
Species: Homo sapiens
Database: Harmonizome dataset Tahoe Therapeutics Tahoe 100M Perturbation Atlas
Description: AT7519 perturbation in HepG2/C3A cell line (Tahoe Therapeutics)
Set type: drug perturbation
Association: gene-drug perturbation associations by differential expression of gene following drug perturbation
Measurement: gene expression by RNA-seq

Increased expression (100):
- SERPINA1 (serpin family A member 1)
- C3 (complement C3)
- SERPINA3 (serpin family A member 3)
- DSPP (dentin sialophosphoprotein)
- PLCB1 (phospholipase C beta 1)
- IGFBP1 (insulin like growth factor binding protein 1)
- SVIL (supervillin)
- IGF2 (insulin like growth factor 2)
- VEGFA (vascular endothelial growth factor A)
- FN1 (fibronectin 1)
- HIVEP2 (HIVEP zinc finger 2)
- DCBLD2 (discoidin, CUB and LCCL domain containing 2)
- SLC38A2 (solute carrier family 38 member 2)
- SAMD4A (sterile alpha motif domain containing 4A)
- PABPC1 (poly(A) binding protein cytoplasmic 1)
- BNIP3 (BCL2 interacting protein 3)
- POTEF (POTE ankyrin domain family member F)
- KRT8 (keratin 8)
- SPTBN1 (spectrin beta, non-erythrocytic 1)
- TNS1 (tensin 1)
- LCOR (ligand dependent nuclear receptor corepressor)
- ATP1A4 (ATPase Na+/K+ transporting subunit alpha 4)
- BCL2L1 (BCL2 like 1)
- ERRFI1 (ERBB receptor feedback inhibitor 1)
- CCN2 (cellular communication network factor 2)
- EEF1A1 (eukaryotic translation elongation factor 1 alpha 1)
- FTH1 (ferritin heavy chain 1)
- TIMP1 (TIMP metallopeptidase inhibitor 1)
- FAT1 (FAT atypical cadherin 1)
- ITPR2 (inositol 1,4,5-trisphosphate receptor type 2)
- KYNU (kynureninase)
- PEG3 (paternally expressed 3)
- DLC1 (DLC1 Rho GTPase activating protein)
- DOCK4 (dedicator of cytokinesis 4)
- PDLIM5 (PDZ and LIM domain 5)
- AKAP12 (A-kinase anchoring protein 12)
- SETD5 (SET domain containing 5)
- TGFBR2 (transforming growth factor beta receptor 2)
- PSME4 (proteasome activator subunit 4)
- ITGAV (integrin subunit alpha V)
- MAML2 (mastermind like transcriptional coactivator 2)
- NRIP1 (nuclear receptor interacting protein 1)
- NEDD4L (NEDD4 like E3 ubiquitin protein ligase)
- PAWR (pro-apoptotic WT1 regulator)
- FOXP1 (forkhead box P1)
- P4HB (prolyl 4-hydroxylase subunit beta)
- CAPZB (capping actin protein of muscle Z-line subunit beta)
- NFAT5 (nuclear factor of activated T cells 5)
- JMJD1C (jumonji domain containing 1C)
- SORL1 (sortilin related receptor 1)
- MACF1 (microtubule actin crosslinking factor 1)
- MAN1A1 (mannosidase alpha class 1A member 1)
- MYH9 (myosin heavy chain 9)
- MBNL3 (muscleblind like splicing regulator 3)
- KLF10 (KLF transcription factor 10)
- ROCK2 (Rho associated coiled-coil containing protein kinase 2)
- IGF2BP2 (insulin like growth factor 2 mRNA binding protein 2)
- CRY1 (cryptochrome circadian regulator 1)
- AHR (aryl hydrocarbon receptor)
- EXT1 (exostosin glycosyltransferase 1)
- EPAS1 (endothelial PAS domain protein 1)
- DSTN (destrin, actin depolymerizing factor)
- SPATS2L (spermatogenesis associated serine rich 2 like)
- ITGB1 (integrin subunit beta 1)
- JAG1 (jagged canonical Notch ligand 1)
- NEDD9 (neural precursor cell expressed, developmentally down-regulated 9)
- MBNL2 (muscleblind like splicing regulator 2)
- KIF5B (kinesin family member 5B)
- OSBPL10 (oxysterol binding protein like 10)
- ARHGAP9 (Rho GTPase activating protein 9)
- YAP1 (Yes1 associated transcriptional regulator)
- ASAP2 (ArfGAP with SH3 domain, ankyrin repeat and PH domain 2)
- SYNJ2 (synaptojanin 2)
- KIAA1217 (KIAA1217)
- FOXO1 (forkhead box O1)
- SESTD1 (SEC14 and spectrin domain containing 1)
- CRIM1 (cysteine rich transmembrane BMP regulator 1)
- ITGA2 (integrin subunit alpha 2)
- NR3C1 (nuclear receptor subfamily 3 group C member 1)
- DCBLD1 (discoidin, CUB and LCCL domain containing 1)
- CUL3 (cullin 3)
- TMBIM6 (transmembrane BAX inhibitor motif containing 6)
- RPL21 (ribosomal protein L21)
- LIMS1 (LIM zinc finger domain containing 1)
- PPARD (peroxisome proliferator activated receptor delta)
- PPP1R12A (protein phosphatase 1 regulatory subunit 12A)
- BRD4 (bromodomain containing 4)
- ZNF644 (zinc finger protein 644)
- USP6NL (USP6 N-terminal like)
- AHSG (alpha 2-HS glycoprotein)
- TXNIP (thioredoxin interacting protein)
- MBNL1 (muscleblind like splicing regulator 1)
- ATXN1 (ataxin 1)
- NKD1 (NKD inhibitor of Wnt signaling pathway 1)
- APLP2 (amyloid beta precursor like protein 2)
- ITGB5 (integrin subunit beta 5)
- RSU1 (Ras suppressor protein 1)
- KIF21A (kinesin family member 21A)
- FERMT2 (FERM domain containing kindlin 2)
- BHLHE40 (basic helix-loop-helix family member e40)

Decreased expression (100):
RPS27A TPT1 GPC3 ENO1 UBC TMSB10 SCD HSPA5 HSP90AB1 RPS24 RPL23 APOB HSP90B1 KDM3A SDC4 RERE TM4SF1 GAPDH TRIM26 RPL35A RPS12 RPL37A RPL38 CANX FBF1
RPLP1 ATP1B1 PTMA ASPH GNAS GBE1 SOD2 JUN GMDS AMBP RPL34 CTNNA1 AHNAK RPS25 CP RPS29 RPS8 APOE RPL9 DTNA CFB RPL31 FMNL2 IER3 RPL12
RPL26 RPS3 RPL4 TRIO LDHA RPL5 NAP1L1 RPS19 HDLBP NPM1 P4HA1 PLOD2 NPR2 LOC112694756 EEF1G ELF2 GLG1 PGK1 RPS21 EIF4A1 MT2A VMP1 RAB3GAP1 TAF1D TF
RIGI SQSTM1 APOA2 TRMT11 RRBP1 RAB1A MAGI2 RPL19 SUPT3H ACSL4 RPL36A HNRNPU UGP2 MSI2 A2M HSPH1 RAN WSB1 OGA SPDYA ELL2 CNOT8 RPLP2 GPC6 ENKUR
